Organism: Homo sapiens
Source: Harmonizome dataset NIBR DRUG-seq U2OS MoA Box Gene Expression Profiles
Set type: drug perturbation
Association: gene-drug perturbation associations by differential expression of gene following drug perturbation
Measurement: gene expression by RNA-seq

Increased expression (16):
- GAPDH (glyceraldehyde-3-phosphate dehydrogenase)
- CSNK2B (casein kinase 2 beta)
- APRT (adenine phosphoribosyltransferase)
- RPL35 (ribosomal protein L35)
- DNAJC8 (DnaJ heat shock protein family (Hsp40) member C8)
- RPL37 (ribosomal protein L37)
- RPS15 (ribosomal protein S15)
- UBA52 (ubiquitin A-52 residue ribosomal protein fusion product 1)
- ROMO1 (reactive oxygen species modulator 1)
- RPL18A (ribosomal protein L18a)
- PSMB3 (proteasome 20S subunit beta 3)
- C19orf33 (chromosome 19 open reading frame 33)
- RPS29 (ribosomal protein S29)
- POLR2L (RNA polymerase II, I and III subunit L)
- FAU (FAU ubiquitin like and ribosomal protein S30 fusion)
- CST3 (cystatin C)

Decreased expression (4):
- SRP19 (signal recognition particle 19)
- RACGAP1 (Rac GTPase activating protein 1)
- ANKRD10 (ankyrin repeat domain 10)
- DPAGT1 (dolichyl-phosphate N-acetylglucosaminephosphotransferase 1)

Gene set: BC-15-BY15_1uM
Dose=1uM (Novartis)
